Organism: Homo sapiens
Source: Harmonizome dataset LINCS L1000 CMAP Chemical Perturbation Consensus Signatures
Set type: small molecule perturbation
Association: gene-small molecule associations by differential expression of gene following small molecule perturbation
Measurement: gene expression by L1000 assay

Increased expression (1):
- TRAPPC6A (trafficking protein particle complex subunit 6A)

Set: propanoic-acid
